Organism: Homo sapiens
Source: Harmonizome dataset NIBR DRUG-seq U2OS MoA Box Gene Expression Profiles
Set type: drug perturbation
Association: gene-drug perturbation associations by differential expression of gene following drug perturbation
Measurement: gene expression by RNA-seq

Increased expression (5):
- ANO9 (anoctamin 9)
- FSD1L (fibronectin type III and SPRY domain containing 1 like)
- COX6C (cytochrome c oxidase subunit 6C)
- RPS29 (ribosomal protein S29)
- OBSCN (obscurin, cytoskeletal calmodulin and titin-interacting RhoGEF)

Decreased expression (45):
- RPL23 (ribosomal protein L23)
- RPL18 (ribosomal protein L18)
- RPL34 (ribosomal protein L34)
- RPL36 (ribosomal protein L36)
- RPL7A (ribosomal protein L7a)
- RPS3 (ribosomal protein S3)
- RPL32 (ribosomal protein L32)
- RACK1 (receptor for activated C kinase 1)
- RPS4X (ribosomal protein S4 X-linked)
- RPS10 (ribosomal protein S10)
- MRPL13 (mitochondrial ribosomal protein L13)
- RPL8 (ribosomal protein L8)
- RPL5 (ribosomal protein L5)
- RPL29 (ribosomal protein L29)
- RPS18 (ribosomal protein S18)
- RPS17 (ribosomal protein S17)
- RPL15 (ribosomal protein L15)
- RPL35 (ribosomal protein L35)
- RPL37 (ribosomal protein L37)
- RPL38 (ribosomal protein L38)
- RPL31 (ribosomal protein L31)
- RPS8 (ribosomal protein S8)
- HAUS5 (HAUS augmin like complex subunit 5)
- RPL7 (ribosomal protein L7)
- SEC24C (SEC24 homolog C, COPII component)
- CCT7 (chaperonin containing TCP1 subunit 7)
- RPL3 (ribosomal protein L3)
- ZBED4 (zinc finger BED-type containing 4)
- RPS7 (ribosomal protein S7)
- MBLAC1 (metallo-beta-lactamase domain containing 1)
- BORCS8 (BLOC-1 related complex subunit 8)
- EEF2 (eukaryotic translation elongation factor 2)
- ESRRA (estrogen related receptor alpha)
- ZNF358 (zinc finger protein 358)
- KAT2A (lysine acetyltransferase 2A)
- ZKSCAN5 (zinc finger with KRAB and SCAN domains 5)
- SEZ6L2 (seizure related 6 homolog like 2)
- CREB1 (cAMP responsive element binding protein 1)
- EIF4G1 (eukaryotic translation initiation factor 4 gamma 1)
- GTPBP3 (GTP binding protein 3, mitochondrial)
- RPL10A (ribosomal protein L10a)
- POMT1 (protein O-mannosyltransferase 1)
- NSG1 (neuronal vesicle trafficking associated 1)
- LGALS8 (galectin 8)
- KAT7 (lysine acetyltransferase 7)

Gene list: AD-43-EQ11_1uM
Dose=1uM, 5-[(dimethylamino)methyl]-2-[(1S)-1-(4-ethoxy-5-fluoropyridin-2-yl)ethyl]-7-[[2-(methylamino)imidazol-1-yl]methyl]-3,4-dihydroisoquinolin-1-one (Novartis, 156069299)
Link: https://pubchem.ncbi.nlm.nih.gov/compound/156069299
